Organism: Homo sapiens
Source: Enrichr library LINCS L1000 Chem Pert
Set type: genes differentially expressed after treatment with a drug or compound
Resource: https://clue.io/

Up-regulated or higher (167):
ADAM28 ADAMTS1 ADIRF AKR1C2 ANKRD10 ARC ARG1 ATF3 ATF5 ATP1B1 BLNK BTG2 BTG3 C5AR1 CCND3 CCR7 CD14 CD163 CD200 CDC25A CDKN1A CHAC1 CKS2 CLC CLU
CPA3 CRISPLD2 CSRP2 CTH CXCL13 CXCL8 CXCL9 DDIT3 DEFB1 DNAJA1 DNAJB1 DNAJB4 DUSP1 DUSP2 DUSP4 DUSP5 DUSP6 EDNRB EFNB2 EGR1 EGR3 EIF4A3 EIF5 EMX2 EZR
F13A1 FABP1 FCER1G FCGR1BP FGL2 FOS FOSB FOXO4 FPR1 GADD45B GADD45G GATA3 GCH1 GEM GPM6B GSTA1 H2BC12 H3-3B HBEGF HERPUD1 HLA-DQA1 HMGCS1 HMOX1 HP HPGD
HSPA1A HSPA2 HSPA6 HSPD1 HSPH1 IDI1 IER5 IFRD1 IGHM IGKV1-5 IL10RA IL6R IRAG2 IRF4 IRF8 JMJD6 JUNB KCTD13 KCTD5 KIF5C KLF10 KLF4 KLHL21 KLHL24 KRT13
KRT5 LOC100505650 MAP1LC3B MFAP3L MIR22HG MNDA MS4A6A MSX1 MT1M MT1X MTSS1 NR4A1 NR4A2 NR4A3 NSG1 ODC1 PELI1 PMAIP1 PNP PPP1R15A RAD9A RASA4 RBP1 RGS1 RGS16
RGS2 RHOB RMND5A RPL37A S100A8 S100P SAT1 SERPINF1 SERPING1 SFN SGK1 SIK1 SLC20A1 SLC25A14 SLC26A3 SLC2A3 SNX11 SPDEF SPINK5 SPON1 SQLE SST STAP2 SYNGR2 TLE4
TNFSF10 TOB1 TPSAB1 TPSB2 TRAF4 TSPAN13 TSPAN7 TSPYL2 TUFT1 TXNL4B TYROBP UGCG VAMP8 VCAM1 ZFP36 ZG16 ZNF331

Down-regulated or lower (76):
- ABHD2 (abhydrolase domain containing 2, acylglycerol lipase)
- ACTA2 (actin alpha 2, smooth muscle)
- ADAM9 (ADAM metallopeptidase domain 9)
- ADD3 (adducin 3)
- ADO (2-aminoethanethiol dioxygenase)
- AGPAT5 (1-acylglycerol-3-phosphate O-acyltransferase 5)
- ALCAM (activated leukocyte cell adhesion molecule)
- APLP2 (amyloid beta precursor like protein 2)
- ARHGAP29 (Rho GTPase activating protein 29)
- ASPH (aspartate beta-hydroxylase)
- ASPM (assembly factor for spindle microtubules)
- BHLHE41 (basic helix-loop-helix family member e41)
- C2CD5 (C2 calcium dependent domain containing 5)
- CDKN1B (cyclin dependent kinase inhibitor 1B)
- CENPF (centromere protein F)
- CHI3L2 (chitinase 3 like 2)
- COL6A3 (collagen type VI alpha 3 chain)
- CRIM1 (cysteine rich transmembrane BMP regulator 1)
- CSGALNACT1 (chondroitin sulfate N-acetylgalactosaminyltransferase 1)
- DLGAP5 (DLG associated protein 5)
- EFS (embryonal Fyn-associated substrate)
- EIF2S3 (eukaryotic translation initiation factor 2 subunit gamma)
- EREG (epiregulin)
- FLNA (filamin A)
- FLNB (filamin B)
- FZD7 (frizzled class receptor 7)
- GALNT7 (polypeptide N-acetylgalactosaminyltransferase 7)
- GSDME (gasdermin E)
- GSPT2 (G1 to S phase transition 2)
- JAG1 (jagged canonical Notch ligand 1)
- KANK1 (KN motif and ankyrin repeat domains 1)
- KIF20A (kinesin family member 20A)
- KLHL9 (kelch like family member 9)
- LRIG1 (leucine rich repeats and immunoglobulin like domains 1)
- LSM6 (LSM6 homolog, U6 small nuclear RNA and mRNA degradation associated)
- MACF1 (microtubule actin crosslinking factor 1)
- MGP (matrix Gla protein)
- MYBL1 (MYB proto-oncogene like 1)
- NEFH (neurofilament heavy chain)
- NFIB (nuclear factor I B)
- NOTCH2 (notch receptor 2)
- NRN1 (neuritin 1)
- NRP1 (neuropilin 1)
- NTRK2 (neurotrophic receptor tyrosine kinase 2)
- PBK (PDZ binding kinase)
- PDGFC (platelet derived growth factor C)
- PDZRN3 (PDZ domain containing ring finger 3)
- PIEZO1 (piezo type mechanosensitive ion channel component 1 (Er blood group))
- PON2 (paraoxonase 2)
- POSTN (periostin)
- PSD3 (pleckstrin and Sec7 domain containing 3)
- PTN (pleiotrophin)
- PTX3 (pentraxin 3)
- RASA1 (RAS p21 protein activator 1)
- RIN2 (Ras and Rab interactor 2)
- RRS1 (regulator of ribosome synthesis 1)
- RTN1 (reticulon 1)
- SACM1L (SAC1 like phosphatidylinositide phosphatase)
- SKIC2 (SKI2 subunit of superkiller complex)
- SLC39A6 (solute carrier family 39 member 6)
- SMAD3 (SMAD family member 3)
- SNAP25 (synaptosome associated protein 25)
- SPOCK1 (SPARC (osteonectin), cwcv and kazal like domains proteoglycan 1)
- SPP1 (secreted phosphoprotein 1)
- STEAP1 (STEAP family member 1)
- STEAP3 (STEAP3 metalloreductase)
- SVIL (supervillin)
- SYNCRIP (synaptotagmin binding cytoplasmic RNA interacting protein)
- SYPL1 (synaptophysin like 1)
- TIMM9 (translocase of inner mitochondrial membrane 9)
- TM4SF1 (transmembrane 4 L six family member 1)
- TNC (tenascin C)
- TNS3 (tensin 3)
- TOP2A (DNA topoisomerase II alpha)
- WWTR1 (WW domain containing transcription regulator 1)
- ZIC1 (Zic family zinc finger 1)

Gene list: LJP006 HS578T 24H-withaferin-a-10
